Organism: Homo sapiens
Source: Harmonizome dataset Tahoe Therapeutics Tahoe 100M Perturbation Atlas
Set type: drug perturbation
Association: gene-drug perturbation associations by differential expression of gene following drug perturbation
Measurement: gene expression by RNA-seq

Increased expression (100):
- MYH9 (myosin heavy chain 9)
- COL6A3 (collagen type VI alpha 3 chain)
- HSP90AB1 (heat shock protein 90 alpha family class B member 1)
- LDHA (lactate dehydrogenase A)
- SFTPA2 (surfactant protein A2)
- SOD2 (superoxide dismutase 2)
- ENO1 (enolase 1)
- CD44 (CD44 molecule (IN blood group))
- EEF2 (eukaryotic translation elongation factor 2)
- CDH13 (cadherin 13)
- NDRG1 (N-myc downstream regulated 1)
- IGFN1 (immunoglobulin like and fibronectin type III domain containing 1)
- HDAC9 (histone deacetylase 9)
- VCAN (versican)
- HSP90AA1 (heat shock protein 90 alpha family class A member 1)
- MAGI2 (membrane associated guanylate kinase, WW and PDZ domain containing 2)
- HIVEP2 (HIVEP zinc finger 2)
- CALR (calreticulin)
- KCNMA1 (potassium calcium-activated channel subfamily M alpha 1)
- ZBTB38 (zinc finger and BTB domain containing 38)
- PGK1 (phosphoglycerate kinase 1)
- RND3 (Rho family GTPase 3)
- TRIO (trio Rho guanine nucleotide exchange factor)
- HSP90B1 (heat shock protein 90 beta family member 1)
- EEF1A1 (eukaryotic translation elongation factor 1 alpha 1)
- GBE1 (1,4-alpha-glucan branching enzyme 1)
- DCBLD2 (discoidin, CUB and LCCL domain containing 2)
- BNIP3 (BCL2 interacting protein 3)
- ABTB2 (ankyrin repeat and BTB domain containing 2)
- ANKRD1 (ankyrin repeat domain 1)
- SQSTM1 (sequestosome 1)
- GOLGB1 (golgin B1)
- PDE10A (phosphodiesterase 10A)
- NPM1 (nucleophosmin 1)
- ZC3H11D (zinc finger CCCH-type containing 11D)
- RPS12 (ribosomal protein S12)
- PDIA6 (protein disulfide isomerase family A member 6)
- TNFAIP3 (TNF alpha induced protein 3)
- SPTBN1 (spectrin beta, non-erythrocytic 1)
- RAB7A (RAB7A, member RAS oncogene family)
- FRMPD4 (FERM and PDZ domain containing 4)
- DST (dystonin)
- AGAP1 (ArfGAP with GTPase domain, ankyrin repeat and PH domain 1)
- SMAD3 (SMAD family member 3)
- APLP2 (amyloid beta precursor like protein 2)
- NIBAN1 (niban apoptosis regulator 1)
- HSPA9 (heat shock protein family A (Hsp70) member 9)
- MACF1 (microtubule actin crosslinking factor 1)
- ZSWIM6 (zinc finger SWIM-type containing 6)
- MORF4L2 (mortality factor 4 like 2)
- DTNA (dystrobrevin alpha)
- VIM (vimentin)
- HNRNPU (heterogeneous nuclear ribonucleoprotein U)
- EIF4G2 (eukaryotic translation initiation factor 4 gamma 2)
- ALCAM (activated leukocyte cell adhesion molecule)
- ETS1 (ETS proto-oncogene 1, transcription factor)
- SYNJ2 (synaptojanin 2)
- PPP1R15A (protein phosphatase 1 regulatory subunit 15A)
- RBMS3 (RNA binding motif single stranded interacting protein 3)
- KIAA1217 (KIAA1217)
- LAMC1 (laminin subunit gamma 1)
- SPSB1 (splA/ryanodine receptor domain and SOCS box containing 1)
- RBFOX1 (RNA binding fox-1 homolog 1)
- FNIP1 (folliculin interacting protein 1)
- USP9X (ubiquitin specific peptidase 9 X-linked)
- RUNX1 (RUNX family transcription factor 1)
- SFPQ (splicing factor proline and glutamine rich)
- EIF5 (eukaryotic translation initiation factor 5)
- HSPA5 (heat shock protein family A (Hsp70) member 5)
- CHST11 (carbohydrate sulfotransferase 11)
- CCBE1 (collagen and calcium binding EGF domains 1)
- MCL1 (MCL1 apoptosis regulator, BCL2 family member)
- HNRNPA1 (heterogeneous nuclear ribonucleoprotein A1)
- NAP1L1 (nucleosome assembly protein 1 like 1)
- ASPH (aspartate beta-hydroxylase)
- HMGA2 (high mobility group AT-hook 2)
- IQCJ-SCHIP1 (IQCJ-SCHIP1 readthrough)
- NRXN3 (neurexin 3)
- NFATC2 (nuclear factor of activated T cells 2)
- OSBPL8 (oxysterol binding protein like 8)
- BPTF (bromodomain PHD finger transcription factor)
- TMEM132D (transmembrane protein 132D)
- UST (uronyl 2-sulfotransferase)
- B2M (beta-2-microglobulin)
- ZFAND3 (zinc finger AN1-type containing 3)
- ARHGAP26 (Rho GTPase activating protein 26)
- CD59 (CD59 molecule (CD59 blood group))
- KYNU (kynureninase)
- LGALS12 (galectin 12)
- IARS1 (isoleucyl-tRNA synthetase 1)
- SLC30A1 (solute carrier family 30 member 1)
- NONO (non-POU domain containing octamer binding)
- NAV1 (neuron navigator 1)
- ATXN1 (ataxin 1)
- GPC6 (glypican 6)
- EXOC4 (exocyst complex component 4)
- NEDD4L (NEDD4 like E3 ubiquitin protein ligase)
- PCLO (piccolo presynaptic cytomatrix protein)
- GADD45B (growth arrest and DNA damage inducible beta)
- ANXA1 (annexin A1)

Decreased expression (100):
NAMPT, SPARC, UGCG, GAPDH, RTN4, FN1, ERO1A, CADM1, PTMA, RBPJ, WDR45B, ZMYND8, RPS6, TOP2A, WSB1, NPEPPS, ELL2, TAPBP, ITGB1, CCNL1, MARCKS, COL1A1, FNDC3B, NUCKS1, ATP13A3,
SCD, RPS24, POLR2A, CTSD, SBF2, PHLDB2, FTL, HLA-B, ZNF292, KHDRBS1, QKI, TMEM41B, SETD5, ARF4, HELZ, FRMD4A, PTBP3, PTPN12, NT5C2, TPT1, GPRC5A, TUBB, TSC22D2, PIK3C2A, NABP1,
KMT2E, DSTN, TMEM123, DIAPH3, UBR2, PHF21A, BICC1, TENT5A, TXNIP, ARID4B, RNF149, IMMP2L, ACTG1, HIF1A, ANKIB1, TBC1D12, HILPDA, RICTOR, UBA6, EIF4A1, AGTPBP1, MED14, FAM162A, LGALS3BP, KPNB1,
TPX2, NFKBIZ, NKTR, CELF1, UBE2B, ZFR, NEK7, TFPI, RBM6, VCL, SLC22A4, CDCP1, WASF2, PLEKHB2, SPAG9, SEPTIN7, CKAP5, LCORL, HP1BP3, ADAM17, ACBD3, SLC38A2, RABGAP1, DEK, GCC2

Gene set: Erdafitinib _SNU-423
Erdafitinib perturbation in SNU-423 cell line (Tahoe Therapeutics)
